Ptbp1-Associated Noncoding Pnky Postnatal GSE65542 2
Mus musculus, Enrichr library RNAseq Automatic GEO Signatures Mouse

Study: GSE65542
Set type: genes differentially expressed between conditions of a GEO RNA-seq study

Up-regulated or higher (250):
Tagln, Habp4, Ecrg4, Chd5, Dnah7b, Abca8b, Slc39a1, Snapin, Kcna6, Atp1b1, Tspan15, Mt1, Nid2, S100a1, Fam107a, Ddah1, Hspa1b, Ca9, Sesn1, Ccn2, Islr, Cryab, Hmgcl, Pink1, Nacc2,
Gpi1, Fam114a1, Cxcl14, Ltbp3, Pla2g5, Cpne3, Txndc5, Tmeff2, Lynx1, Gem, Acer3, AI464131, Ppp2r5a, Fto, Sema7a, Cav1, Papss2, Mcub, Slc22a4, F3, Prdx6, Fgf11, Rras, Igfbpl1, Csf1,
Cldn10, Dhrs1, Tvp23a, Tuba4a, Gna14, Slc39a12, Rgs8, Hr, Rab11fip4, Sdc3, Slco1c1, Hcfc1r1, Fndc5, Cst3, Sparc, mt-Co3, Rab6b, Slc13a3, Scd1, Abat, Mettl22, Pls1, Cyb5r3, Pmepa1, Afap1l2,
Ptbp2, Hspa1a, Fam174b, Ppp1r3c, Pea15a, Tuba1a, Htra1, Kcnk2, Mob1a, S100a6, Idi1, Gstm1, Slc2a3, Rab31, Ndrg1, C4b, Lxn, Clu, S1pr3, Thbs1, Mt2, Ctnna2, Tmem132b, Ttyh1, Sdc2,
Amotl2, Cyp2d22, Klhdc7a, Pygb, Ptdss1, Rubcn, Taf13, Snapc5, Mmd2, Cfap410, Gpam, Igfbp5, Cpe, Cd81, Timp2, Apln, Cyp4f14, Gnao1, Rhou, mt-Co1, Gabrb1, Lamtor5, Hspb6, Tom1l2, Ppp2r2b,
Smim45, Adamtsl3, Tubb3, Zbtb20, Tppp3, Msmo1, Rbl2, Slc38a3, Ntsr2, Ccn1, Adra2a, mt-Atp6, Ephx2, Traf1, Ctsl, Bsg, Scrg1, Padi2, Il6st, Ccdc80, Gng7, Cdk16, Lgals3, Col11a2, Rhob,
Sdc4, Mlc1, Fads3, Sidt2, Plekhb1, Ndrg2, Inpp5a, Paqr7, Slc7a2, Mt3, Tmem167b, Capn5, Acta2, Vegfa, Galnt16, Atp1a2, Nek9, Gatd3a, Asrgl1, Fgfr2, Scp2, Mpv17, Tspan17, Naaa, Enho,
Smim13, Churc1, C1qtnf5, Cltb, Tnr, Pth1r, Ampd3, Fam162a, Gpr146, Tst, mt-Nd4, Abhd3, Myo10, Mfsd2a, Tgm2, Nkain2, Gria2, Gpd1l, Slc22a23, Oaz2, Mpp1, Hspa2, Ctnnal1, Kcne5, Eva1a,
Adipor1, Tor3a, Ccdc74a, Prune2, Macrod1, Slc48a1, Gper1, Pgm2, Vhl, Rasl10b, Tcim, Calu, Rnd3, Daam2, Arvcf, Arhgef19, Prnp, Ccdc3, Med21, Wwtr1, Phkg1, Pdgfrb, Syn2, Aldoc, Nrbp2,
Actn1, Tceal3, D030056L22Rik, Etfbkmt, Gramd2b, Ak4, Cd99l2, Acsl3, Rida, Pdp1, Thra, Gabbr1, Psd2, Rab7b, Scd2, C3, Gm29216, Stac2, Pcgf2, Arxes2, Dhx32, Pdk1, Raver2, Furin, Gbe1

Down-regulated or lower (250):
Actg1, Adamts14, Adamts1, Adcyap1r1, Akap12, Aldh1a3, Aldh1a7, Alyref, Ano3, Apc, Arhgap18, Arhgap26, Armcx2, Ass1, Atp6v1b2, Atxn2l, B230219D22Rik, B4galt6, Bex2, Brd3, Btbd10, Ca3, Ca8, Cadps, Cald1,
Calm1, Canx, Casp2, Ccna2, Ccnd1, Ccnd2, Cdc73, Cdk19, Cdk5rap2, Celf2, Chek2, Chtop, Clcn5, Col18a1, Col5a1, Col5a3, Cpeb4, Creb5, Crmp1, Cyb5r4, Cyp24a1, Dcbld2, Dchs1, Dennd5a, Dennd6a,
Dhx15, Dock7, Dusp11, Dusp16, Dzip1, Eaf1, Eda2r, Efemp2, Efhd2, Egr1, Enc1, Entpd6, Ephb1, Erc1, Ets2, Etv1, Etv5, F2rl1, Fat4, Fbln2, Fbn1, Fbn2, Flna, Flnb, Fmr1,
Fnbp1l, Fndc3a, Fubp1, Fus, Fyn, Gap43, Gas7, Gcnt4, Golga7, Gria1, Gsk3b, Gtf2e1, H3f3b, Hells, Hes1, Hmbox1, Hmga1, Hmga2, Hnrnpa1, Hnrnpa3, Hnrnpd, Hnrnpdl, Hnrnpf, Hnrnph1, Hnrnpm,
Hnrnpu, Ift80, Igf2bp2, Inka2, Insr, Iqgap1, Jag1, Jpt2, Khdrbs3, Kif22, Kif2c, Klhl23, Kpna1, Lamb1, Lbh, Liph, Lmnb1, Ltbp1, Lypla1, Magt1, Mapre1, Marcksl1, Mcm2, Mcm3, Mdk,
Med1, Mesd, Mex3a, Mmp14, Mov10, Msi2, Myef2, Myo1b, N4bp1, Naa40, Nap1l1, Necap2, Nedd4, Nell2, Nfxl1, Nnat, Arc, Nptx1, Nucks1, Nudt4, P3h3, Pafah2, Pam, Parvb, Pcbp1,
Pcbp3, Pclaf, Pcp4l1, Pdcl3, Pde2a, Peg10, Pex5l, Pgm1, Phlda1, Pik3r1, Plekhj1, Plk1, Plk2, Plscr3, Plxna2, Pola1, Polr1e, Ppip5k2, Ppp2r1b, Pros1, Prr11, Prr5l, Ptbp1, Ptpn1, Ptprn,
Ptx3, Purb, Pxdn, Pycr2, Rab8b, Racgap1, Rap2c, Rasa1, Rbm3, Rbmxl1, Ripk1, Rnf4, Rorb, Rrm2, Sall3, Sat1, Scn3b, Sdc1, Sec61b, Septin11, Serbp1, Sf3a1, Sf3b4, Sfpq, Sfxn1,
Spp1, Shisa3, Skp2, Slc17a5, Slc25a25, Slc5a3, Snx12, Snx6, Sparcl1, Spry4, Srrt, Srsf1, Srsf3, Ssrp1, Stk32a, Stmn3, Svop, Swap70, Tacc3, Tbc1d9, Thbs2, Timp3, Tmem128, Tmem167, Tmem229b,
Tmem43, Tmod1, Tmpo, Tnc, Tomm70a, Tpx2, Tra2b, Trf, Trim9, Trp53i11, Tulp3, Txnrd1, Tyms, U2af2, Ube2ql1, Vav3, Vcan, Vgf, Vma12, Wdr37, Wdr77, Ybx3, Zfp326, Zfp512b, Zmat3
